MGS252 C2c12 myotube diff day6 exogenous PGC1a v control GSE4330
Homo sapiens, Enrichr library SysMyo Muscle Gene Sets

Study: GSE4330
Set type: genes differentially expressed in disease samples or models against controls
Resource: http://sys-myo.rhcloud.com/

Down-regulated or lower (300):
ACTA2, ACTC1, ACTN1, ACTN3, ADAM10, ADAM19, AEBP1, ALDH3A1, AMOT, ANXA8, APEX1, APOBEC2, APOE, ARHGEF25, ARL6IP5, ARMC10, ARMCX2, ATP11A, ATP13A3, ATP1B3, ATP6AP2, AU021092, BID, BIN1, BOK,
BUB3, C1QTNF3, CA3, CACNA1S, CACNG1, CACYBP, CALM1, CAPN2, CASQ2, CAT, CAV3, CCDC80, CCN4, CCT2, CCT6A, CD24, CD28, CD44, CD55, CDCA7, CDH15, CEACAM11, CENPC, CHMP5, CHORDC1,
CHRNA1, CHRND, CHRNG, CMBL, CNN3, CNOT12, COL1A2, COL3A1, COL6A2, CRYAB, CSRP3, CYB5R3, DDHD1, DLGAP4, DMRTB1, DNAJA1, DNAJB1, DNAJB4, DPPA2, DPPA4, DTD1, DTNA, DTX2, DYNC1I2, EBP,
EHMT2, EIF4B, EIF4G1, ENAH, ENO3, ENPP2, ERBB4, ESD, F13B, FABP5, FASN, FBN1, FBXW7, FEM1B, FEZ1, FHL1, FIGNL1, FMNL3, FOXD4, FST, FTSJ3, FYN, FZD1, GAMT, GATM,
GCLM, GDPD5, GGCX, GNPTAB, GOLIM4, GOLPH3L, GPR137B, GPR137B-PS, H2AZ2, H3C7, HAUS3, HIPK3, HMOX1, HOXA1, HS2ST1, HSD3B1, HSPA1A, HSPA1B, HSPB2, HSPH1, HTR2B, IFI30, IGFBP5, IGHV1-42, IGHV3-6,
IGKV3-10, IL11, ILF2, IMPACT, IMPDH1, INTS8, IPO4, ITGA7, KIF2A, KITLG, KLF5, KLK1B5, KPNA4, LAMA2, LATS2, LIMA1, LIMS1, LMNA, LMO7, LPAR1, LRRC59, LRRC8C, MAGED1, MAN1B1, MAPK3,
MCM3, MCM4, MCM5, MEF2C, MFAP5, MID1IP1, MNAT1, MOCS1, MPTX2, MTMR10, MTSS2, MYBPH, MYH1, MYH3, MYH6, MYL11, MYOM1, MYOM2, NAP1L1, NCAPH2, NEDD4, NES, NID2, NMI, NOP16,
NOP58, NREP, NSMCE3, NT5E, NUCLEOLIN, NUDT4, PABPC1, PCBP4, PDLIM3, PDLIM7, PDPN, PEG3, PFN2, PGAM2, PIP4P2, PITX1, PLA2G7, PLAT, PLP2, PLPP1, PLSCR1, PLTP, PMP22, POPDC3, POSTN,
POU5F1, PRAF2, PRNP, PRPS1, PRRX2, PSAT1, PSIP1, PSPH, PSTPIP1, PTDSS1, PTGIS, PTGS2, PTP4A3, PTPRG, PVR, RCN1, RCN2, RELL1, REXO2, RFLNB, RHOB, RIC8, RNASE4, RRAD, RTN2,
RTN4, SCPEP1, SCX, SDC2, SEMA3C, SEMA3E, SERP1, SERPINB6C, SERPINB9, SERPINC1, SERPINH1, SFRP2, SGCA, SIX1, SLC12A2, SLC44A2, SMAD1, SMC2, SMN1, SMYD1, SNAI2, SNHG1, SNTB1, SNX12, SOX11,
SPTBN1, SQSTM1, SRP14, SSR3, ST13, STX2, TARS1, TCEAL9, TCF12, TGFB3, TGIF1, TGM2, THBS2, TIMP2, TMEFF1, TMEM123, TMEM165, TMEM38B, TNNC2, TNNT2, TOP1, TPSAB1, TRIM13, TRIM28, TSPAN13,
TSPAN32, TSPAN6, TSR1, TUBB2A, TUBB6, TXNRD1, TYROBP, UBQLN2, UTP4, VAC14, VBP1, VCAN, VPS26C, WBP1L, XBP1, XRCC5, YTHDF2, ZBTB14, ZEB1, ZFP131, ZFP281, ZFP362, ZFP653, ZNF568, ZNF638
